Hypoxia
Mus musculus, PROGENy, top 500 responsive genes

Method: consensus signature learned from many pathway perturbation experiments; genes are ordered by significance

Genes that rise when the pathway is active (206):
- Ndrg1: weight 22.09
- Eno2: weight 14.33
- Bnip3l: weight 14.12
- Pdk1: weight 13.12
- Ankrd37: weight 8.48
- Fam162a: weight 8.34
- Insig2: weight 13.56
- Pofut4: weight 11.17
- Kdm3a: weight 10.85
- Egln1: weight 9.59
- Pfkfb4: weight 8.94
- Pgk1: weight 9.99
- Hilpda: weight 16.71
- Plod2: weight 13.60
- Aldoc: weight 13.16
- Ero1a: weight 9.70
- Aldoa: weight 7.65
- Bnip3: weight 19.42
- Gpi1: weight 8.55
- Plod1 (procollagen-lysine, 2-oxoglutarate 5-dioxygenase 1): weight 6.61
- Slc2a1: weight 8.68
- P4ha1: weight 11.07
- Vldlr: weight 10.27
- Efna3 (ephrin A3): weight 4.21
- Mxi1: weight 10.86
- Wdr45b: weight 4.50
- Wsb1: weight 7.02
- Ldha: weight 7.65
- Ak4: weight 9.69
- Nckipsd: weight 2.34
- Slc25a36: weight 5.33
- Yeats2 (YEATS domain containing 2): weight 5.35
- Angptl4: weight 12.64
- Ngly1 (N-glycanase 1): weight 3.50
- Vkorc1: weight 5.42
- Sec61g: weight 4.74
- Eno1: weight 6.10
- Mapk7: weight 2.63
- Pdk3: weight 4.40
- Ca9: weight 13.96
- Zfp292: weight 6.02
- Gapdh: weight 5.05
- Pfkp: weight 9.23
- Nrn1: weight 6.73
- Spag4: weight 10.21
- Riok3: weight 3.73
- Wdr54: weight 5.70
- Mpi: weight 3.50
- Clk3: weight 3.56
- Pfkl: weight 3.54
- Adm: weight 17.83
- Nol3: weight 3.94
- Dars1: weight 3.67
- Pkm: weight 4.75
- Pgam1 (phosphoglycerate mutase 1): weight 6.38
- Rab20: weight 4.26
- Sap30: weight 2.91
- Lox: weight 7.46
- Rbpj: weight 3.85
- Crkl: weight 2.55
- Fbxo42: weight 2.26
- Rora: weight 4.51
- Gys1: weight 4.92
- Rnf24: weight 3.85
- Zfp654: weight 4.29
- Prss53: weight 1.97
- Fam13a: weight 5.09
- Ppp2r5b: weight 3.48
- Pam: weight 6.26
- Ccng2: weight 7.33
- Loxl2: weight 4.61
- Kdm4c: weight 2.26
- Bckdk: weight 2.65
- Tbc1d9b: weight 2.72
- Tpi1: weight 3.76
- Stc2: weight 8.04
- Slc35e1: weight 2.80
- Cnot8: weight 3.33
- Hk1: weight 4.58
- Rimkla: weight 3.61
- Rsbn1: weight 4.30
- Bend5: weight 4.45
- Map2k1: weight 3.83
- Xpnpep1: weight 2.41
- Ddx41: weight 3.92
- Fem1c: weight 3.70
- Ppp1r13l: weight 3.81
- Itpr1: weight 4.20
- Mif: weight 5.76
- Rnaset2a: weight 2.27
- Gpr146: weight 5.56
- Jmjd6 (jumonji domain containing 6): weight 3.08
- Dync2i1 (dynein 2 intermediate chain 1): weight 1.71
- Ppp1r3b: weight 3.79
- Ang: weight 6.91
- Guk1: weight 1.96
- Alkbh5: weight 2.13
- Ldhc: weight 1.70
- S100a10: weight 4.55
- Arfgef3: weight 3.33
- Arid3a: weight 2.20
- Piga: weight 4.08
- Sfxn3: weight 4.00
- Rassf7: weight 2.06
- Kdm5b: weight 3.03
- Dpcd: weight 3.43
- Ube2o (ubiquitin-conjugating enzyme E2O): weight 1.66
- Nfil3: weight 7.83
- Ppp1r3c: weight 5.75
- Smap1: weight 2.84
- Lnpk: weight 4.21
- Bhlhe41: weight 4.44
- Sertad2: weight 3.88
- Clk1: weight 5.26
- Zmym2: weight 1.94
- Smyd2: weight 1.94
- Efemp2: weight 3.83
- Rnmt: weight 2.99
- Plxna3: weight 1.91
- Hk2: weight 5.52
- Itga5: weight 5.85
- Ppme1: weight 2.76
- Fgf11: weight 2.39
- Slc6a8: weight 4.52
- Plin2: weight 2.88
- Fkbp15: weight 1.35
- Obsl1: weight 1.79
- Coxfa4l2: weight 3.05
- Ndnf (neuron-derived neurotrophic factor): weight 2.94
- Mims1: weight 4.02
- Hdhd5: weight 3.24
- Tent4a: weight 3.78
- Kiss1r: weight 5.31
- Arrdc3: weight 7.51
- Inha (inhibin alpha): weight 2.44
- Eef1akmt3 (EEF1A lysine methyltransferase 3): weight 3.12
- Lgals1 (lectin, galactose binding, soluble 1): weight 4.12
- Jam2: weight 2.48
- Sema4b (sema domain, immunoglobulin domain (Ig), transmembrane domain (TM) and short cytoplasmic domain, (semaphorin) 4B): weight 6.05
- Lrp2bp (Lrp2 binding protein): weight 1.47
- Ciart (circadian associated repressor of transcription): weight 3.43
- Igfbp3: weight 11.26
- Pias2: weight 2.08
- Sergef: weight 1.44
- Rybp (RING1 and YY1 binding protein): weight 3.01
- Upk1a: weight 2.67
- Qsox1: weight 3.02
- Bbx: weight 2.48
- Oga: weight 2.30
- Flnb: weight 3.81
- Dipk2a: weight 2.40
- Prkaa2: weight 2.36
- Snapc3: weight 1.85
- Ing1: weight 2.04
- Crabp2: weight 3.86
- Mob3a: weight 2.59
- Fosl2: weight 3.85
- Prelid2: weight 2.79
- Npepps: weight 2.97
- Kdm7a: weight 5.32
- Btg1: weight 5.26
- Cdk19: weight 2.44
- Stc1: weight 8.29
- Klf7 (Kruppel-like transcription factor 7 (ubiquitous)): weight 3.73
- Slc75a1: weight 2.16
- Tet1 (tet methylcytosine dioxygenase 1): weight 3.72
- P4hb: weight 2.36
- Hdac3: weight 1.61
- Samtor: weight 4.58
- Pnma2: weight 1.75
- Nup58: weight 2.97
- Rraga: weight 2.56
- Mtfp1: weight 3.73
- B3gnt4: weight 1.43
- Mknk2: weight 3.54
- Oxsr1 (oxidative-stress responsive 1): weight 2.05
- Lonp1: weight 2.95
- Ehd2: weight 1.99
- Slc6a6: weight 2.54
- 2510039O18Rik: weight 1.43
- Sec24a: weight 2.77
- Apln: weight 1.62
- Scnn1g: weight 3.19
- Ap3s1: weight 2.50
- Samd4: weight 2.64
- Zbtb1 (zinc finger and BTB domain containing 1): weight 2.23
- Col5a1: weight 3.30
- Gnrh1: weight 1.40
- Apaf1: weight 1.95
- Spry1: weight 3.82
- Ccni: weight 2.12
- Cfdp1: weight 1.26
- Dhx32: weight 1.86
- Mt3: weight 1.39
- Helz: weight 2.37
- Pdlim2: weight 1.82
- Fntb: weight 3.78
- Spice1: weight 1.61
- Ddhd2: weight 2.62
- Pik3c3: weight 1.19
- Rnf19a: weight 2.59
- Mafk (Maf bZIP transcription factor K): weight 1.92
- Errfi1: weight 9.48
- Ano6: weight 2.16
- Tbc1d8b: weight 1.95
- Artn: weight 1.79

Genes that fall when the pathway is active (294):
- Pop4: weight -2.31
- Zmpste24: weight -4.39
- Tmx2: weight -3.70
- Qrsl1: weight -2.25
- Dolk (dolichol kinase): weight -3.46
- Snapc5 (small nuclear RNA activating complex, polypeptide 5): weight -2.27
- Psme3: weight -4.26
- Taco1: weight -1.93
- Riox1: weight -3.72
- Ciapin1: weight -2.00
- Mrps7: weight -3.16
- Tmem126b: weight -2.52
- Psmc2: weight -2.64
- Ddx28: weight -1.74
- Slc5a6: weight -3.70
- Aptx: weight -1.61
- Adat1: weight -3.34
- Mrpl46: weight -2.92
- Tor3a (torsin family 3, member A): weight -3.49
- Cdc123: weight -3.06
- Lars2: weight -2.47
- Thtpa: weight -2.36
- Pop5: weight -3.91
- Psmc5: weight -2.80
- Slc25a20: weight -2.62
- Polr3b: weight -2.07
- Coa7: weight -4.15
- Got2: weight -2.86
- Exog: weight -1.49
- Tor1a: weight -1.77
- Ndufs1: weight -2.04
- Lyrm2: weight -1.89
- Mrpl4: weight -2.97
- Tsn: weight -2.33
- Mrps16: weight -2.48
- Abhd11 (abhydrolase domain containing 11): weight -2.07
- Noc4l: weight -2.24
- Ftsj3: weight -2.48
- Tyw2: weight -2.49
- Maip1 (matrix AAA peptidase interacting protein 1): weight -2.43
- Nol9: weight -2.31
- Dpagt1: weight -2.69
- Anapc13: weight -1.96
- Dffa: weight -2.04
- Eif2b1: weight -2.24
- Dctn5: weight -1.60
- Ogfod1: weight -2.63
- Wdr73: weight -2.47
- Idh3a: weight -3.05
- Wdr77: weight -3.79
- Ddx19a: weight -1.80
- Prmt3 (protein arginine N-methyltransferase 3): weight -4.06
- Fh1: weight -2.53
- Mrps28 (mitochondrial ribosomal protein S28): weight -2.79
- Aimp2 (aminoacyl tRNA synthetase complex-interacting multifunctional protein 2): weight -2.61
- Mrpl58: weight -2.88
- Coa3: weight -1.80
- Trappc13: weight -2.01
- Sprtn: weight -3.34
- Cyren: weight -2.25
- Bcs1l: weight -2.57
- Mrpl20: weight -1.78
- Snrpc: weight -2.16
- Tmem33: weight -2.76
- Poldip2: weight -1.91
- Snx19 (sorting nexin 19): weight -1.28
- Timm22: weight -1.98
- Ttc1: weight -1.68
- Rae1: weight -1.42
- Tmem138: weight -4.44
- Dimt1: weight -2.44
- Rpusd2: weight -2.22
- Anapc7: weight -2.99
- Wdr5b: weight -3.11
- Psmd1: weight -3.22
- Cops5: weight -1.88
- Mettl13: weight -2.36
- Rrs1: weight -5.21
- Nipa2: weight -2.45
- Mrpl18: weight -2.73
- Mapkap1 (mitogen-activated protein kinase associated protein 1): weight -1.94
- Cstf2t: weight -2.53
- Pnpo: weight -2.91
- Slc25a12: weight -2.42
- Polr2g: weight -2.36
- Fdx1: weight -1.89
- Polr3k: weight -3.59
- Mrpl35: weight -2.40
- Cct3: weight -3.31
- Gcdh: weight -1.96
- Fastkd3 (FAST kinase domains 3): weight -3.13
- Tex261: weight -1.70
- Gyg1: weight -3.06
- Aurkaip1: weight -1.53
- Timm8b: weight -2.54
- Zfp689: weight -2.40
- Atp5mc3: weight -2.03
- Atp5mc1: weight -2.03
- Ndufb2: weight -1.80
- Uqcr10: weight -2.05
- Orc5: weight -2.34
- Itpa: weight -2.19
- Slc25a44: weight -2.34
- Toe1: weight -2.81
- Pitpna: weight -1.92
- Emc8 (ER membrane protein complex subunit 8): weight -2.60
- Hmbs: weight -2.79
- Riox2: weight -2.68
- Gemin6: weight -2.15
- Gpn1: weight -1.64
- Txndc9: weight -2.30
- Thap7: weight -1.83
- Cbx6: weight -2.55
- Trnt1: weight -2.67
- Slc35b1: weight -2.61
- Spryd4: weight -2.17
- Mrpl40: weight -2.10
- Mkks: weight -2.64
- Lsm1: weight -1.67
- Lrrc8d: weight -2.87
- Psma5: weight -2.89
- Atp5f1b: weight -2.38
- Hgh1: weight -1.93
- Polr2k: weight -2.26
- Dhx29: weight -2.06
- Ythdf2: weight -2.15
- Psmg1: weight -3.91
- Umps: weight -2.15
- Dus1l: weight -2.15
- Arfgap2 (ARF GTPase activating protein 2): weight -1.48
- Commd8 (COMM domain containing 8): weight -2.47
- Blmh: weight -2.41
- Fastkd2 (FAST kinase domains 2): weight -1.75
- Dtd2: weight -3.47
- Mpv17l2: weight -2.94
- Psmd5 (proteasome (prosome, macropain) 26S subunit, non-ATPase, 5): weight -1.21
- Wdr46: weight -2.39
- Pomgnt1: weight -1.31
- Atg3: weight -1.72
- Htatsf1: weight -1.85
- Foxred2: weight -1.76
- Mrpl13: weight -2.15
- Cdk12: weight -1.27
- Sco1: weight -2.81
- Hsph1: weight -4.38
- Mrpl12 (mitochondrial ribosomal protein L12): weight -2.49
- Zfp142: weight -1.24
- Slc61a1: weight -2.55
- Gfm1: weight -1.76
- Urod: weight -1.65
- Nudt9: weight -1.73
- Nol11: weight -3.41
- Cstf2: weight -2.55
- Ercc8: weight -1.41
- Api5: weight -1.84
- Usp14: weight -1.83
- Pycr3: weight -2.56
- Eif2b4: weight -1.65
- Rbm45: weight -1.40
- Exosc4: weight -2.61
- Preb (prolactin regulatory element binding): weight -2.01
- Dld: weight -2.21
- Prkab1 (protein kinase, AMP-activated, beta 1 non-catalytic subunit): weight -1.90
- Alg6: weight -2.64
- Ddx1: weight -2.12
- Trim26: weight -2.38
- Asnsd1: weight -2.33
- Park7: weight -2.08
- Ddx56: weight -1.98
- Lsg1: weight -2.65
- Hikeshi: weight -1.83
- Ddx52: weight -1.58
- Ubiad1: weight -1.78
- Etf1: weight -2.92
- Atp5f1a: weight -1.46
- Trmt5: weight -2.10
- Sigmar1: weight -3.01
- Sephs2: weight -2.52
- Slc25a17: weight -1.53
- Emg1: weight -3.72
- Erh: weight -2.48
- Utp3: weight -2.64
- Coasy: weight -1.75
- Suox: weight -2.58
- Timm10: weight -3.19
- Psmc1 (protease (prosome, macropain) 26S subunit, ATPase 1): weight -2.10
- Dhx57: weight -1.22
- Ube2l3: weight -1.48
- Mterf1a: weight -1.84
- Sar1b: weight -2.22
- Tmem177: weight -2.22
- Mrm2: weight -2.75
- Tmem9b: weight -1.84
- Akip1: weight -1.68
- Mrpl57: weight -1.43
- Rmdn3: weight -1.58
- Psmb6: weight -2.51
- Arel1: weight -1.27
- Tsen2: weight -2.13
- Gon7: weight -3.12
- Timm8a1: weight -1.90
- Larp1: weight -1.75
- Ccdc137: weight -2.59
- Vcp (valosin containing protein): weight -2.25
- Ruvbl1: weight -3.55
- Psmd12: weight -2.82
- Slc35f6: weight -1.42
- Mrpl9: weight -1.93
- Zcchc10: weight -1.90
- Abcf2: weight -1.78
- Hddc2: weight -1.68
- Jmjd4 (jumonji domain containing 4): weight -1.34
- Mrpl24: weight -2.48
- Mgat2: weight -1.86
- Cep41 (centrosomal protein 41): weight -1.01
- Anxa7: weight -2.13
- Cct5: weight -3.15
- Poglut1: weight -2.64
- Ndufs3: weight -2.04
- Ndufaf4: weight -3.58
- Xrcc5: weight -1.73
- Chac2: weight -5.42
- Camkmt: weight -1.39
- Enox2: weight -0.97
- Dhrs11: weight -2.46
- Guf1: weight -2.22
- Snx17: weight -1.79
- Rfk: weight -2.76
- Naa50: weight -2.75
- Nmt1: weight -1.63
- Tomm40l: weight -2.41
- Aqr: weight -1.42
- Nip7: weight -4.17
- Mcrs1: weight -1.73
- Psma4 (proteasome subunit alpha 4): weight -2.41
- Slc27a4: weight -2.55
- Fut10: weight -1.19
- Ndufa6: weight -1.65
- Sf3b4: weight -2.14
- Srprb: weight -2.88
- Kansl2: weight -1.91
- Emc6: weight -1.69
- Atp5pf: weight -1.83
- Fastkd5: weight -2.42
- Tmem147: weight -2.19
- Zc3hc1: weight -1.89
- Plpbp: weight -1.32
- Dctpp1: weight -3.86
- Rnf25: weight -1.69
- Prpf19: weight -2.43
- Atp5pb: weight -1.31
- Qtrt2: weight -1.90
- Mrps31: weight -1.50
- Tra2b: weight -2.40
- Cfap298: weight -1.68
- Jtb: weight -1.76
- Slc25a11: weight -2.05
- Trub2: weight -2.26
- Samm50: weight -1.30
- Cyb5b: weight -2.13
- Arih2: weight -1.68
- Acad9: weight -1.95
- Pdha1: weight -1.82
- Psmd7 (proteasome (prosome, macropain) 26S subunit, non-ATPase, 7): weight -1.58
- Them4: weight -2.21
- Vps33a: weight -1.17
- Timm17a: weight -1.58
- Adck1: weight -1.77
- Wdr12: weight -2.40
- Elac2: weight -1.48
- Mrpl49: weight -2.11
- Usp46: weight -1.52
- Stoml2: weight -2.14
- Utp11: weight -2.03
- Srm: weight -4.25
- Rnft2: weight -1.70
- Spata2: weight -1.26
- Eral1: weight -1.74
- Brd7: weight -1.31
- Actr1a: weight -1.62
- Alg1: weight -2.33
- Atp6v0b: weight -2.08
- Mocs3: weight -2.02
- Tst: weight -3.00
- Senp3: weight -1.46
- Srsf6: weight -2.30
- Emc7: weight -1.58
- Vps25: weight -2.00
- Nol6: weight -2.42
- Pik3r4: weight -0.87
- Pno1: weight -2.95
- Timmdc1: weight -2.29
- Rida (reactive intermediate imine deaminase A homolog): weight -1.94
- Cdk5rap1: weight -1.50
